Organism: Homo sapiens
Source: Harmonizome dataset LINCS L1000 CMAP CRISPR Knockout Consensus Signatures
Set type: gene perturbation
Association: gene-gene associations by differential expression of gene A following perturbation of gene B
Measurement: gene expression by L1000 assay

Increased expression (250):
TGM2, RAI14, S100A2, MET, TGFBI, ANKRD10, S100A10, SYBU, TNC, TM4SF1, RGCC, NAMPT, SLC25A13, PLS1, PPIC, CCL2, TOM1L1, HMGCS1, DCK, GSAP, CAV2, EREG, CTSH, NUSAP1, GBA1LP,
ZMYM2, APLP2, CSRP1, MYBPC1, SLC1A3, CRYBG1, TMEM267, RHOB, MPZL2, PON2, COMT, SIRT3, ETNPPL, ABCC3, CLU, CSTA, GPR37, ALOX5AP, ALOX5, MAP4K4, CD9, MAFB, CD44, H2BC12, PLPP3,
HNMT, S100A4, SLC7A11, MYO5C, TNS3, CREG1, SCEL, VDAC1, SLC14A1, ORM1, RFC5, TACSTD2, SERPINC1, SDC2, SERPINA1, EMP1, CHI3L1, CD14, PTPRE, YBX3, CNN3, AMIGO2, DEFB1, GLUL, SPEN,
ALB, HSD17B6, GLIPR1, CX3CR1, SERPIND1, IGFBP4, SQLE, SALL1, MS4A6A, INHBB, ASXL2, KRT13, CFHR2, PGGHG, CYFIP1, PPL, MYO1B, SCD, BBOX1, BMAL2, GRB14, APOC3, NNMT, TSPAN6, GLUD2,
HBP1, HTATIP2, KRT6A, ITIH3, ABAT, ENOPH1, TANK, ARID1A, SOX9, WNT5A, CCNG2, HSPA4L, SORD, ALDH3A1, FMO3, DIO1, BAG2, PLEKHF2, UGT2B4, F13A1, SPARCL1, CYP7A1, CPB2, GCLC, SC5D,
KRT17, TNNT1, PLP2, SELENOP, SLC2A2, CLIP1, ELOVL2, SLC6A1, TYROBP, CFHR5, SERPINB3, DIO2, SLC2A5, TTN, MTHFD2L, PON3, MALL, COL5A2, HPR, AKAP9, AGT, ATP6V0E2, ATP2A2, CYP2D7, OPN3,
FZD6, IRF8, CXCL13, SPP1, TUBGCP3, FOXO1, ABCD3, CTSB, HHEX, VCAN, CPA3, DERA, FCER1G, TMEM41B, LRRC17, RAMP1, CD99, PDLIM4, SERPINB4, CUX1, IL18, LYST, CYP2C8, CA2, TCF4,
ACTA1, AGXT, MICU2, IFT57, HSD11B1, TMEM176B, ZNF107, SPR, AMACR, LY6D, SGPL1, MT1E, ZNF22, SLC39A6, SERPINA3, DMXL1, ATAD2, EMC2, EPS8, NSDHL, ATP6V1C1, APOA2, AMBP, MPPED2, PAH,
CST6, SERPINF2, MATN2, SERPINB1, NEDD4, GFAP, AKR1D1, BZW1, TFEC, HP, VTN, RAPGEF2, PTER, TMPRSS11E, UBA6, PUF60, ALDH8A1, NNT, NDFIP1, GJA1, FNDC3B, E2F2, CYP4F11, RUBCNL, ZNF185,
CFHR4, ANXA2, CYB5A, PTPRK, SRGN, CETN2, CLEC4A, NINJ1, USP6NL, CSF1R, FGG, KLK6, ASPH, IFT88, TFPI, MS4A4A, GABRP, CLDND1, IL1RN, DST, CYP4F3, TRIB3, INHBE, APCS, ZNF277

Decreased expression (250):
DLK1, GNAS, CXCL12, STK10, CXCL14, OLFM4, S100P, TCN1, PTGIS, PCNA, FRZB, ITM2A, PLIN2, PRKACB, DHDDS, TESC, G3BP1, BMP6, TGFBR3, SCG5, PIP5K1B, TENT5C, FEZ1, FMO2, WFDC1,
MYH10, PEG3, CASP10, ARMCX1, C2CD5, TOMM34, ADGRG2, ITIH5, GSTM3, LGALS13, CHRDL1, HDAC9, CLCA1, QPRT, ADGRG6, ADM, LCP1, FAR2, JCHAIN, CIRBP, SNAI2, INAVA, MUC2, TIMM9, GRK5,
ATP10B, CLTB, RPIA, TXNIP, ICAM2, CD48, RPS27L, DMBT1, QSOX1, C7, DCN, MARCKS, LCN2, LAMP5, CDC20, SLC26A2, FST, EPCAM, TFF1, GOLGA8A, AKAP12, CTSK, GAS1, PLCXD1, NDN,
DNAJB1, SMARCD2, THBS1, CDH17, ACAA2, OPTN, SST, MAN1C1, CYP26B1, RGL1, CA4, FCGBP, BBX, REG1A, CRISP3, ATP1A1, CEACAM6, RRS1, RNF144A, CDCA8, SOD3, SLC44A4, GMDS, FCMR, PCSK1,
P2RX5, SVEP1, TM9SF3, HSPA1A, REG1B, PDGFRA, L1CAM, HSD17B2, GALC, GYPC, ASS1, FBXO21, IFIT1, NDUFB1, MFAP5, TWIST1, TNFAIP3, SPINK4, HOXC6, ACKR3, FOXJ3, EGFL6, MUC5AC, MCOLN1, ENPP1,
NDUFB8, NTS, TMEM47, IER5, SLIT1, CD96, TSPYL5, UBB, CEMIP, RCAN2, VNN1, MUC13, DDB2, PROM1, TNFRSF17, BEX4, RRBP1, DACT1, IVNS1ABP, JAM3, ARHGAP15, ABCA5, ISYNA1, PTPRN2, IFI27,
KLF4, VPS35, AKR1B1, SEMA5A, JAM2, SRPX, DNMT3B, LDLRAP1, WWP2, PRELP, DEFA5, PDE1A, ZSCAN18, PCYOX1L, MAF, SLC39A4, THYN1, RGS4, COL9A2, FAM30A, AOC1, ADD3, ALDH1A3, NRN1, CD36,
PIP, MAL, FUT8, LUM, BTNL8, ZNF329, ATP1B3, ROBO1, HOXC10, DNAJC12, BAMBI, SMARCA2, LYVE1, TNFSF4, PTTG1, ADH1B, PTGER2, CDC25A, MYL9, CPVL, CREB3L1, TYRP1, KIAA0513, DEGS1, CCND2,
CHP2, ASCL1, YBX1, ARL2, UXT, SRPRB, SLC2A3, MFAP4, RPS4Y1, PPIF, CLEC2B, NANOG, C21orf91, STX3, MAGEA3, KPNA6, DUSP22, STS, ISL1, SERINC3, CLC, ARID3B, GPRASP1, CIDEA, KLRB1,
KRT20, EPS8L3, DKK1, GNG11, INA, ITPA, WARS1, VIM, NUP93, CPB1, MN1, RECK, RABGAP1L, MOXD1, TENT5A, CCDC85B, ASB8, ANK3, BST2, ATP8A1, SMARCC1, CGA, FBLN5, BCL11B, AP3M2

Gene set: FGGY
FGGY carbohydrate kinase domain containing. This gene encodes a protein that phosphorylates carbohydrates such as ribulose, ribitol, and L-arabinitol. Genome-wide association studies in some populations have found an association between polymorphisms in this gene and sporadic amyotrophic lateral sclerosis, but studies of other populations have not been able to replicate this association. Alternative splicing results in multiple transcript variants. [provided by RefSeq, May 2013] (NCBI Entrez Gene Database, 55277)
Link: https://ncbi.nlm.nih.gov/gene/55277
